# BRD-K09227140

Organism: Homo sapiens
Source: Harmonizome dataset LINCS L1000 CMAP Chemical Perturbation Consensus Signatures
Set type: small molecule perturbation
Association: gene-small molecule associations by differential expression of gene following small molecule perturbation
Measurement: gene expression by L1000 assay

Increased expression (249):
MEF2A, GADD45G, SLC7A6, LDLR, AP1S2, PDIA5, LRRC42, FER, SOX2, PER1, CLDN15, MYL7, CDKN1C, DSTN, RPL23A, MOAP1, TSPAN3, KLF3, RPL9, SACK1E, CLDN18, ANKRD1, TSC22D3, SOX4, PLXNA3,
BCL2L11, TCP11L1, OR7E14P, SLC1A4, ADGRG1, GSN, SLC9D1, PLP1, IL1R2, JOSD1, PRELID3A, ELAVL1, WDR48, SLC8B1, BTNL8, KIAA0513, ATF7IP2, PDGFB, B3GNT3, CIDEC, NMB, RPL41, POM121, DNAJC22, TOP6BL,
UTRN, KLF6, CD55, TFF2, ATF3, SMPD3, MAFF, PAWR, ZBTB25, IBSP, B4GALT4, SST, MARCHF2, LARGE1, HERPUD1, LGALSL, RAB11FIP1, RPS27, H2AZ2, RPS6KA3, UNC45A, PDK1, RPL31, OPTN, RPS18,
RPS4X, CEBPG, OSBPL9, SLC17A5, RPS23, EEIG1, CDKN2B, RPL27, NOS3, SPSB1, SYNE2, RPL7A, F2RL1, ZBTB7B, GSTM2, TFDP2, EPAS1, SULT1A1, GDPD2, PDCD4, IER3, SH3GLB1, AQP7, CYP46A1, RPS13,
HDHD3, NFKBIA, SCAND2P, PYY2, ABI2, TSLIG2, VPS26C, DUSP8, BTNL3, CHP1, IDH3A, ME2, GATA4, CYP51A1, TIMP2, RPL30, HPGD, DDIT4, ABHD4, MAFK, CHPF, HOXB13, CCL1, IL22RA1, KDM3A,
ADAM15, DGAT1, GAP43, CAMK1D, RAB1A, CORO1C, SIX6, RPS15, RGCC, SYT5, MVD, VIL1, ERC2, RPS10, PRSS3, SLC19A3, KCNIP2, LSS, BPNT2, AMDHD2, ZFAND5, VILL, KCNK1, TM7SF2, PLK3,
WHRN, CYP4F12, TNNI3, OSBPL2, CHRNA3, PGAP1, EDC3, RPS27A, GPD1, UBE2B, IBA57, WWTR1, RFX2, CYTH3, SLIT1, STK38L, EPS8L3, KCNA4, KRCC1, RAP1B, SIT1, CYP20A1, STX7, LRRN3, CTTN,
SEC61A2, EAPP, DBNDD1, RPL32, CRTC1, CAMKMT, ZNF821, COQ10B, SH3BP5, ERF, ABLIM1, NEDD9, BHLHE40, PALLD, MXD1, INPP5A, CYTH2, TTC3, NPAS1, BTG1, LRRC8E, HSD17B7, OVOL1, PSAP, CCN2,
KRT9, ROPN1B, GUF1, EFNA3, RPL39L, ADPRM, SIK1, HOOK2, ARL14, ATF4, HAPLN1, EMP1, DNAJB9, ABHD17B, CFL1, STAT3, SH3BP2, IVNS1ABP, HP1BP3, TMEM59, PYY, RIMS3, ATXN3, CFDP1, DLL3,
KCNAB3, LRRFIP2, RPS26, RGS2, GPR173, DYRK3, IER3IP1, LIPE, SRP14, IDUA, GORASP2, SNN, UBE2V1, PLEKHA1, MXI1, CTDSP2, MARCHF3, TM2D3, CSDC2, SNAI1, ASAP3, RRAGD, AGPAT3, B3GNT2

Decreased expression (262):
MMP27, OR7E24, GRM5, FGF4, LINC00588, MRM2, LATS1, DEPDC1, LRRC14, ATP5ME, RAC1, CFAP68, GRM7, SF3A3, CUL5, CSE1L, FEN1, INCENP, NPVF, MRAP, ZIC4, CYP7B1, HS3ST3A1, UBE2C, KIR2DS4,
H2AX, POU4F2, GDF3, DPM3, MMP7, MYO1F, TNIP3, SLCO1B1, CDK13, TMEM39B, ITGA8, NANOG, DPPA4, ZMYM4, DLG2, ERLIN1, CASP1, VDAC3, CSN3, FAM66D, ASIC1, ZNF148, FOXM1, AP2M1, CAMK1G,
SUPT16H, ARIH2, IFIT5, TRPM2, EIF3B, EOLA2-DT, THYN1, RNF43, CCL4, PDZRN4, GPR18, ZNF257, HTR2C, NMBR, GABRA4, PCDH11X, AURKA, NFS1, RACGAP1, IL3, CNGB3, UNC5C, EVC, ITIH3, GRM8,
EXT1, LECT2, TMEM258, IL2RB, CPNE1, EXO5, USP12P1, ACKR4, FOXN2, LPAL2, SLC34A1, PSMB2, PSG9, USP21, ADH6, CCL21, PRC1, PTTG1, XAF1, SPTA1, KNL1, GGA3, PTGDR, RBL2, IFNA16,
DPF2, SLITRK3, SPTLC3, SNX19, LASP1, GATA2, LPA, SH2D4A, CCR2, PBX1, RANBP17, CYP39A1, NOL11, KIF4A, AGL, CCNF, MET, LOXL2, STAG2, DIAPH3, CDCA8, GRK3, CCL19, ZNF280B, CYP2B6,
USP22, PRSS23, TRPV5, FZD10, KCTD14, ZNF80, COL6A3, KCNH6, KLHL29, BRINP1, IFNA1, SPP2, CCL16, ZNF174, GOT2, F2RL3, NEB, KIF18B, TRIM10, CHD8, SPEN, DPAGT1, PPP4R1, AGTR1, COA3,
PTPRK, RIPOR2, ZHX3, NID2, ZNF492, NME3, GTSE1, CCDC198, MAGEF1, DEFA5, MXRA5, LRP5L, PPP4R2, AOAH, TAS2R9, GRM6, RCAN2, MIS18BP1, ZNF544, AGBL5, HLA-F-AS1, TBC1D29P, SMG8, PPEF2, ASMTL,
ZEB2, IFNA10, CSN1S1, CDC42EP3, CTCF, PRR14L, PA2G4, IL33, SETD1B, GRIA4, MNDA, PTPRC, WIPF1, TRIM45, CISD1, COL4A3, MYRIP, MED13, SLC2A2, LY6E, H2BC12, SLCO1B3, MID1, DDX41, TFCP2,
KIF13A, EIF3D, TMEM80, POLD3, KCNJ2, TRMT112, ZNF214, PSME3, KIAA0930, CHD2, MCTP2, UQCRB, KARS1, EDC4, ATG10, CSF3R, SLIRP, CDCP1, TMX2, TOP2A, TRPC5, DDX23, MMP2, NUP42, ALDH1L1,
HERC6, NOC2L, KIF20A, APTX, BABAM1, RCC1L, PDE4A, HMGB3, PARP2, PSG3, SGCD, IFNA4, STAG3L4, TYMS, THAP12, ARHGAP22, OGFOD3, ITGAL, MMP1, HPS6, NUP50, JCHAIN, S100A8, FARP1, GYS2,
ZBTB20, KAT2A, IL7, ITGA1, TECTA, CCND1, ABCC5, GIMAP6, CD207, MEGF9, USP49, IRAK3
